Gene set: BRD-K67868012_PI-103_HS578T_3_h_0.04_um
Species: Homo sapiens
Database: Harmonizome dataset LINCS L1000 CMAP Signatures of Differentially Expressed Genes for Small Molecules
Set type: small molecule perturbation
Association: gene-small molecule associations by differential expression of gene following small molecule perturbation
Measurement: gene expression by L1000 assay

Increased expression (38):
THAP11 ZMAT3 PBX3 DPP4 LAPTM4B WT1 TMT1A SLC35F2 COMP SPON1 TPSAB1 NT5E TPSB2 FSCN1 1060P11.3 PDGFC TNFSF10 NIBAN1 GUCY1B1 DUSP6 FLRT2 PRPS2 GAS1 FAM171A1 AMIGO2
SFTPB INPP5D NLGN4X COL10A1 MAMLD1 HLF KCTD12 EPHA3 LPAR6 SOX4 DAPK1 CDH11 LYPD1

Decreased expression (56):
GPRC5A, KRT6B, GRIA2, HILPDA, KRT15, ALDH3A2, AREG, CEACAM1, LOX, NAMPT, TMEM164, MT1X, SLC16A6, PLP1, GRWD1, GJA1, CD24, PLPP3, TUBB2A, PI3, NFKBIA, CALML3, PUS7, TFF3, DDIT4,
COG5, SYBU, STC1, SCGB1D2, RAB25, TNNC1, RRS1, MBP, IGFBP5, CA12, CA2, TSPAN7, CRIP1, CXCL14, ACADM, CXCL3, MAT2A, SERPINB2, SCGB2A2, ST6GALNAC2, FKBP11, ADM, CDC25A, CXCL1, SLC2A3,
NRCAM, RGS4, ALDH3A1, RCAN1, DIO2, LAMA3
